Organism: Homo sapiens
Source: Enrichr library HDSigDB Human 2021
Set type: gene signatures collected for Huntington's disease research
Resource: https://www.hdinhd.org/

Genes (479):
FSD1L PSMG3 ZDHHC17 CASP3 AMY1B RSBN1L HINT1 HNRNPCL4 NGLY1 DPY19L4 NUP160 GNAI3 PHGDH ZNF277 COL23A1 SDHAF3 RCHY1 MLH1 OSGIN2 CD63 ELAVL2 NAE1 MKX TMED5 DUSP12
KANSL1L CFAP161 PIGF KLHL27 ZNF780A COCH ZNF354C SNX5 TSGA10 NDUFAB1 MAPK12 ALOXE3 EMB ADAM10 GET4 KLK6 PLS3 FBXO30 ZNF706 SMIM30 CPEB2 ZCCHC12 HSD3B2 GPR34 QDPR
TMSB4X SAMD8 USP34 RANBP17 SEMA3A UBE2G1 PLA2G15 CCNH PTP4A1 CACNB4 SERPINI1 CLEC10A BRWD3 GTF2E2 SLF1 HSD3B1 ZSCAN21 NEDD1 RPL22L1 RAMAC SRSF10 SUZ12 RBMX LAMP2 NDUFB11
POP1 ZNF429 CTSO PDS5B PLEK PEX6 DDX3Y SEH1L ATP11B MRPL55 CNOT6L AFG2A PRIM1 ENO3 TMEM216 ARMCX6 UBE3A HAT1 SLC39A9 POGLUT2 SYNPR GHR TRAPPC2 NEK7 CFL2
RPS27A AKAP11 ZBTB33 MOSPD1 YTHDF3 CORO6 PDCD10 SYPL1 CARNMT1 NAA35 H2AZ1 SNRPF TMEM86A KLHL28 SLC30A4 NAA50 CHCHD2P9 PRDX4 ACOT9 ATR TPT1 ATP5MC3 MPP7 VBP1 MATR3
CDC14C XPO1 AASDHPPT TTPA GNPNAT1 FBXL5 SLC16A4 G2E3 MARCHF7 INTS6L FAM229B RRAGA ANKRD13C HLTF ZNF654 TBC1D15 B3GALT2 RAP1A RPL27 RPS6KA3 ZFX ZNF160 ZNF638 XPO4 BET1
PEX2 HIRA CEP70 ZNF148 NAA15 CLDND1 GABRG2 HNRNPLL IVNS1ABP CNEP1R1 SDCBP ADPRM STMN4 FAR1 NUDCD1 KBTBD8 SPTSSA CCDC38 CAPS2 TBC1D14 VCPIP1 CDC73 KDM6A GCNT1 DDX6
SFMBT1 ANKRD28 CHUK ZMAT1 SHQ1 PDE1C DDX20 COPB1 SDHAF4 SENP5 MTMR10 KATNBL1 SOCS5 SRSF3 ESCO1 OAZ3 LTN1 UBE2W MRPL35 CCDC85A ATG4C POLE4 YIPF5 COX7C ACSL4
LNPEP POLR1F UBE2E1 NCAPG2 HNRNPC B3GALT1 DMAC2L PRR22 CDADC1 ANKRD34B SLC71A2 ANKRD29 QSER1 MBTPS2 HFM1 DDX51 PIK3C2A RNF11 PIGW AMY1A EIF3E CLK1 THNSL1 KLHL1 METTL9
TRIM36 HNRNPU RAB11A IREB2 SRSF7 ZNF665 MOSPD2 RIF1 FAM76B FAM199X FUNDC1 EDC3 CFAP47 MACIR SRSF1 BCAP29 EVI5 GEMIN2 MRPS14 PIPOX CAAP1 RNPC3 ZCCHC18 PIK3R3 GIN1
ZNF664 FBXO11 ARB2A KCTD9 TTC14 GLT8D1 DCUN1D1 NSD2 ARMCX5-GPRASP2 TNPO1 SPCS3 RAPGEF5 UNC50 ORC2 AGPAT2 RIT2 CREBZF TXNL1 CYBC1 DDB2 EIF1 PDE6D IMPA1 RAB18 AMMECR1L
RAMACL SPRYD7 CCNL1 TNFAIP8 STAG2 NR3C1 ATL3 THEM4 RANBP2 KCNAB3 RPL5 SACM1L COL16A1 RPS7 KBTBD3 TMEM117 DNAH11 UBE2A LMBRD2 TRIQK MBL2 JRKL PRPS1 CDKL2 CDC14B
NFYA ZNF711 THOC1 GHITM ATP5MC2 AMY2A RAP1B CRK SMIM26 PRPF19 C1D MAGEH1 SCRN3 GMPS ZNF451 TMEM38B COG5 AMY1C TIAL1 HNRNPCL2 LIG4 WSB1 PAFAH1B1 RYBP METAP1D
MCM8 MYBL1 UBLCP1 RBBP7 UTY PSMB5 PDE12 COPS5 TGFBR1 MPLKIP NSMCE2 TMEM68 YWHAB GPRASP2 FAM135A TRA2A RPRD1A ORC4 CLVS2 ERLIN1 PTPN12 AKIP1 PRDM6 ACTN4 RDH10
UBXN11 MTURN ZFYVE16 SLC9A6 PURA MBD3 LRRC42 FUT9 CCNC EIF4A1 FYTTD1 VMA21 GMNN DZIP3 CSTF3 GINS3 DMXL1 ZNF790 SPOPL SELENOT TGS1 XIAP RPL13 GLRX2 COA6
KPNA3 ORC3 KRAS TMEM167A LRCH2 CHCHD2 MOG EPM2AIP1 FCHO2 EVC2 COPRS ARMC1 CNTF ERH CDC50A BIRC8 SLCO6A1 RBBP4 RDM1 ARFRP1 ADCYAP1 EIF2S2 SCAI FOXO4 EIF1AX
PFN2 TRIM59 ATP6V1H TMX1 SCLT1 NDFIP2 ELOC DACH1 USO1 RNF182 PAPPA HNRNPCL1 MTAP ZRANB2 INPP4B ZCCHC10 CNOT7 EIF1AY STARD3NL ARFGEF1 ARSK NFATC2IP UQCRQ SLC25A14 CNOT6
TMX3 USP1 L3HYPDH ZNF780B PSENEN SAR1B VMP1 EIF5A2 RAB14 ANKRD46 CREM LARP4 ZNF383 DKK2 MCCC1 ETFA CENPL BBS12 UXS1 MEI4 OSGEP AMY2B ZNF347 TMEM100 COQ10B
PUM2 WDR3 CACYBP TPT1P8 C1QBP CHMP2B SAMD12 EFR3A NAP1L1 SLC22A4 RBM12B NT5C3A CLK4 DDX3X SNX6 R3HCC1L CPSF6 NBEAL1 PRR16 KIAA0825 TDRKH ZNF880 RAP1BL STAG3 SHLD1
STRAP LSM14A ARHGAP15 STXBP3

Gene list: Up-regulated Genes In Cerebellum Of 3 Wk ATXN2Q127 Mice E-MTAB-6293
Study: E-MTAB-6293
